Organism: Homo sapiens
Source: Enrichr library LINCS L1000 Chem Pert
Set type: genes differentially expressed after treatment with a drug or compound
Resource: https://clue.io/

Up-regulated or higher (49):
SIKE1, DAXX, STAT5B, ADCK2, KAZN, TBC1D31, SLC29A1, SLC3A2, ANKRD12, PLSCR2, BNC2, CPNE6, CCDC30, ARHGAP25, SSTR3, RPL18, CYP2D6, PLXNA1, TFDP1, EP300, ACO2, ERGIC3, CLN3, PLXDC1, COL4A6,
CCKBR, SLC22A1, APAF1, CD86, CD33, OXCT1, CD81, ASGR2, CDKN2A, NHLRC2, APOE, PAGR1, FBXW4P1, CA5BP1, CDHR1, CACNA1I, SUB1, HCAR3, BCLAF1, CD55, NQO2, TALDO1, RFX1, PODXL

Down-regulated or lower (25):
- BBS4 (Bardet-Biedl syndrome 4)
- TARBP1 (tRNA guanosine 2 -O-methyltransferase TARBP1)
- CDC23 (cell division cycle 23)
- IGSF3 (immunoglobulin superfamily member 3)
- ABCA5 (ATP binding cassette subfamily A member 5)
- ATP6V1E1 (ATPase H+ transporting V1 subunit E1)
- MICALL1 (MICAL like 1)
- CMAS (cytidine monophosphate N-acetylneuraminic acid synthetase)
- PRKACA (protein kinase cAMP-activated catalytic subunit alpha)
- DPYSL4 (dihydropyrimidinase like 4)
- FEZ2 (fasciculation and elongation protein zeta 2)
- PRKCI (protein kinase C iota)
- C6orf62 (chromosome 6 open reading frame 62)
- RRP12 (ribosomal RNA processing 12 homolog)
- COL1A2 (collagen type I alpha 2 chain)
- GNL3L (G protein nucleolar 3 like)
- GPR137 (G protein-coupled receptor 137)
- MFNG (MFNG O-fucosylpeptide 3-beta-N-acetylglucosaminyltransferase)
- CXCR3 (C-X-C motif chemokine receptor 3)
- ITGA2B (integrin subunit alpha 2b)
- CD4 (CD4 molecule)
- HAVCR1 (hepatitis A virus cellular receptor 1)
- ABCA6 (ATP binding cassette subfamily A member 6)
- NIPSNAP1 (nipsnap homolog 1)
- NRP1 (neuropilin 1)

Gene list: CPC009 VCAP 24H-BRD-K23149109-10.0
